Organism: Mus musculus (genes given as human orthologs)
Source: ChEA3 benchmark signatures
Content: genes that go down after a single transcription factor is knocked out, knocked down or overexpressed (GEO study)

Genes (231):
AGO2, HOXA5, GJA4, ANKRD33B, TESK1, KEAP1, CHD4, ITGA3, CRELD1, PRKAG3, NPTX1, VEGFB, BAIAP3, MARCO, CXCL5, PLVAP, SLC25A23, NNAT, DAB2IP, GAN, GJB6, GLTP, CIART, ITGB6, NR1D1,
ADAMTS10, FOXA2, EMILIN1, SLCO4C1, TLE2, CXCL2, ERCC6, DLGAP4, CDKN1B, TBXA2R, CARD10, KLF9, RGS11, BCL3, RADIL, KRT80, COL23A1, CHD3, TOMM6, LTBP4, MIRLET7B, UBL7, PXK, COXFA4L2, PLA2G4B,
CREG1, PIANP, NEURL3, RAP1GAP, RAB15, ARSK, AZGP1, NRBP2, CRLF1, EFHD1, GPLD1, CMIP, THRA, CDKN2B, RPS6KA4, SNAI1, WIF1, JUP, PPP1R15A, RPS4XP3, HIC1, ABHD1, VNN3P, GDPD3, ABHD17A,
CBLC, EMC10, PALM2AKAP2, CTXN1, MAP6, REEP6, STK40, PRELP, RING1, TNXB, HPN, NT5DC2, ABCD1, UPK3B, IRS2, NECTIN3, CHST8, TMEM205, CDH16, B3GNT3, BCAM, CDC42EP2, RARG, ZER1, COMT,
FNTB, ACOX2, GNAI2, CHPF, SLC24A3, GATA5, ADIPOR2, TMEM119, DTX3, IRX5, NFIC, KLHDC8B, CDC42EP1, SRPX2, TSPOAP1, GSTM1, MAP4K2, ADAMTSL5, ARHGAP33, VPS72, CMTM8, CHD7, ACKR2, MMP3, SLC25A12,
TNRC18, CWC22, STARD9, GPC5, ATOH8, LDB1, ADAMTSL4, LRSAM1, ABCC3, AOX1, MRAP2, TLCD2, SOX13, FURIN, IMPDH1, MIDN, GCLC, MAPK7, NQO1, OSGIN1, CHST1, SF3A2, UGT1A10, SCARF2, IGFBP2,
SH2B3, REXO1, SCAF1, ADAP2, PAK4, TINAGL1, ADI1, ANPEP, CD79A, METTL27, NUMBL, FAM174B, CRISPLD2, PMEPA1, GABRA3, CAPN1, UBALD1, GSTA3, DRAP1, STBD1, CXCL3, TLR5, IL2RB, SCNN1A, HEPACAM,
HMGCS2, TMEM150A, FAM110A, HYAL1, FFAR4, WNK1, PLEC, NOTCH3, TUBB1, MIEF2, FXYD3, SPI1, PSMC3IP, NES, PLEKHO2, PAQR4, SLC5A12, PLTP, S1PR4, IRX3, FIBIN, FGF18, TNFAIP2, CNKSR1, SLC40A1,
CCDC122, SP4, GSTM2, SAMD12, SCN1B, HSPB7, SNORD123, INAFM1, ACKR4, CTSE, PRDX6, SHB, IGFBP3, BLVRB, STS, SORBS3, PTPN21, BRI3, TPPP3, SHANK3, GPX2, STX3, PLSCR3, RGL1, SLC48A1,
SOX18, TUBB4A, NFE2L2, AP2A1, PCGF1, GRP

Experiment: NFE2L2 KO MOUSE GSE18344 CREEDSID GENE 1262 DOWN
